Gene list: BRD-K71935468_-666_HT29_6.0_h_10.0_um
Species: Homo sapiens
Database: Harmonizome dataset LINCS L1000 CMAP Signatures of Differentially Expressed Genes for Small Molecules
Set type: small molecule perturbation
Association: gene-small molecule associations by differential expression of gene following small molecule perturbation
Measurement: gene expression by L1000 assay

Increased expression (39):
AZGP1, SLC14A1, NUCB2, THBS1, EMP1, KRT19, SPARCL1, PIP, FAM107A, HSPA6, SLC7A5, DDIT4, RGS10, MSMO1, MAP1B, DCN, ANGPT1, SCGB2A2, HMGCS1, ATF3, TRIB3, LTF, HERPUD1, DNAJB9, BAG3,
LRRC17, FOSL1, 1060P11.3, UAP1, SNAI2, SCUBE2, HSPA1A, MIR22HG, HSPA13, SDF2L1, MANF, DNAJB1, ATP1A2, DDIT3

Decreased expression (7):
GPNMB, SLC3A1, AGRN, LGALS3, IGFBP2, PLK1, PFKM
